Organism: Homo sapiens
Source: Enrichr library Proteomics Drug Atlas 2023
Set type: proteins whose abundance changes after treatment with a compound
Resource: https://www.nature.com/articles/s41587-022-01539-0

Up-regulated or higher (141):
ZNF511, SCARA3, ZNF496, ATMIN, KLHL25, DOP1A, ZNF536, BTG3, TAF1B, PPFIBP1, POLR2I, UBE2L6, LATS2, ING5, ACTN3, NFYA, DOLK, IFITM3, TMEM237, MAFF, NSUN3, DIXDC1, DDX60, ARHGDIB, RAPGEF5,
PET117, MDM4, PROS1, HIF1A, CBARP, USPL1, MREG, CDC25A, KDM6B, IGFN1, ZNF124, MRM2, ARID5B, FMNL1, BRWD3, DXO, OSMR, GABARAPL1, EPHA4, ZNF692, PWWP2B, EPDR1, INPP5E, ZNF3, MYC,
EIF5A2, WHAMM, KCTD3, TRIM35, ALKBH7, HNRNPA1, THAP9, SAMTOR, TMEM177, NEB, DEDD, ABCC9, DDX3Y, LRRK1, ABLIM2, GTF3C6, RAD51B, RFX2, HSPG2, ZBED8L, COPS7B, ZC3HAV1, PBK, MALSU1, CNTRL,
ZHX3, UBE2E2, CENPL, CAPN15, ATG10, SIVA1, SAXO6, CLIP4, ARL4C, AP1S3, TMEM222, NPHP1, E2F8, SYTL3, G2E3, HS6ST1, ZFAT, CCAR2, NECTIN2, GLUL, COX6B1, NMU, F3, MRPL20, PEX7,
MOSPD3, RALGAPA2, IPPK, KRTCAP3, CDC37, KLHL9, PTPN14, ATP5F1E, ZRANB1, SLC25A17, MUC16, ZNF136, MAGEA2, LSM5, COQ2, NDST2, TOMM40L, CXCL16, DAB2, GSKIP, MCFD2, KLHL23, ZNF200, H3C1, FAM219A,
TMEM63A, SLC6A6, MCOLN1, RABIF, PRIMPOL, ERICH5, ANKLE1, NR2C1, TOMM7, SUPT7L, ROR1, VMP1, LYRM7, PSMG4, SERF2, TNFRSF10D

Down-regulated or lower (147):
- SS18L1 (SS18L1 subunit of BAF chromatin remodeling complex)
- LANCL3 (LanC like family member 3)
- HOMEZ (homeobox and leucine zipper encoding)
- APBA3 (amyloid beta precursor protein binding family A member 3)
- MT2A (metallothionein 2A)
- RTL6 (retrotransposon Gag like 6)
- SLC61A1 (solute carrier family 61 member 1)
- SLC2A4RG (SLC2A4 regulator)
- FN1 (fibronectin 1)
- DNAJC5 (DnaJ heat shock protein family (Hsp40) member C5)
- SEC11C (SEC11 homolog C, signal peptidase complex subunit)
- SLC67A1 (solute carrier family 67 member 1)
- FKBP1A (FKBP prolyl isomerase 1A)
- BTBD3 (BTB domain containing 3)
- ALKBH2 (alkB homolog 2, alpha-ketoglutarate dependent dioxygenase)
- CD40 (CD40 molecule)
- PML (PML nuclear body scaffold)
- SERAC1 (serine active site containing 1)
- MCL1 (MCL1 apoptosis regulator, BCL2 family member)
- SLC38A12 (solute carrier family 38 member 12)
- CTHRC1 (collagen triple helix repeat containing 1)
- TACSTD2 (tumor associated calcium signal transducer 2)
- H1-0 (H1.0 linker histone)
- BLOC1S3 (biogenesis of lysosomal organelles complex 1 subunit 3)
- REEP5 (receptor accessory protein 5)
- NAA38 (N-alpha-acetyltransferase 38, NatC auxiliary subunit)
- B4GALT3 (beta-1,4-galactosyltransferase 3)
- RCAN1 (regulator of calcineurin 1)
- H1-5 (H1.5 linker histone, cluster member)
- ABHD2 (abhydrolase domain containing 2, acylglycerol lipase)
- HAL (histidine ammonia-lyase)
- ALPK1 (alpha kinase 1)
- NDUFB4 (NADH:ubiquinone oxidoreductase subunit B4)
- MPV17L2 (MPV17 mitochondrial inner membrane protein like 2)
- CLK4 (CDC like kinase 4)
- CASP10 (caspase 10)
- ANKRD26 (ankyrin repeat domain 26)
- BSG (basigin (Ok blood group))
- HIPK1 (homeodomain interacting protein kinase 1)
- ATP6V1E2 (ATPase H+ transporting V1 subunit E2)
- SRR (serine racemase)
- SLX4IP (SLX4 interacting protein)
- CCDC158 (coiled-coil domain containing 158)
- TM7SF2 (transmembrane 7 superfamily member 2)
- TAF10 (TATA-box binding protein associated factor 10)
- ARHGEF10L (Rho guanine nucleotide exchange factor 10 like)
- POFUT4 (protein O-fucosyltransferase 4)
- LRP10 (LDL receptor related protein 10)
- TIMM17B (translocase of inner mitochondrial membrane 17B)
- MTRES1 (mitochondrial transcription rescue factor 1)
- STYX (serine/threonine/tyrosine interacting protein)
- IRF9 (interferon regulatory factor 9)
- SPRED2 (sprouty related EVH1 domain containing 2)
- DRC9 (dynein regulatory complex subunit 9)
- PPOX (protoporphyrinogen oxidase)
- TINAGL1 (tubulointerstitial nephritis antigen like 1)
- INO80B (INO80 complex subunit B)
- DIPK1B (divergent protein kinase domain 1B)
- CAPRIN2 (caprin family member 2)
- H1-3 (H1.3 linker histone, cluster member)
- S100A16 (S100 calcium binding protein A16)
- IER2 (immediate early response 2)
- HACD1 (3-hydroxyacyl-CoA dehydratase 1)
- TMEM94 (transmembrane protein 94)
- BMPR1B (bone morphogenetic protein receptor type 1B)
- C1QTNF3 (C1q and TNF related 3)
- ZYX (zyxin)
- CDK18 (cyclin dependent kinase 18)
- FAM110C (family with sequence similarity 110 member C)
- NAA80 (N-alpha-acetyltransferase 80, NatH catalytic subunit)
- ATXN7L3 (ataxin 7 like 3)
- CLASRP (CLK4 associating serine/arginine rich protein)
- ACY1 (aminoacylase 1)
- CCDC57 (coiled-coil domain containing 57)
- TGFB1I1 (transforming growth factor beta 1 induced transcript 1)
- RGL3 (ral guanine nucleotide dissociation stimulator like 3)
- FBXL14 (F-box and leucine rich repeat protein 14)
- MED22 (mediator complex subunit 22)
- ANO8 (anoctamin 8)
- DALRD3 (DALR anticodon binding domain containing 3)
- JPT1 (Jupiter microtubule associated homolog 1)
- ZNF597 (zinc finger protein 597)
- SULT1A3 (sulfotransferase family 1A member 3)
- C2CD3 (C2 domain containing 3 centriole elongation regulator)
- PGPEP1 (pyroglutamyl-peptidase I)
- FBXO41 (F-box protein 41)
- ANTXR2 (ANTXR cell adhesion molecule 2)
- UFL1 (UFM1 specific ligase 1)
- PPTC7 (protein phosphatase targeting COQ7)
- GKAP1 (G kinase anchoring protein 1)
- BOLA1 (bolA family member 1)
- OASL (2'-5'-oligoadenylate synthetase like)
- SEMA3B (semaphorin 3B)
- NR4A1 (nuclear receptor subfamily 4 group A member 1)
- MYL3 (myosin light chain 3)
- CACNA1E (calcium voltage-gated channel subunit alpha1 E)
- TRMT2B (tRNA methyltransferase 2B)
- DENND5A (DENN domain containing 5A)
- VAMP4 (vesicle associated membrane protein 4)
- ABCB1 (ATP binding cassette subfamily B member 1)
- AP4M1 (adaptor related protein complex 4 subunit mu 1)
- KSR2 (kinase suppressor of ras 2)
- DNLZ (DNL-type zinc finger)
- PLA2G6 (phospholipase A2 group VI)
- H1-4 (H1.4 linker histone, cluster member)
- DYNLT3 (dynein light chain Tctex-type 3)
- STARD3NL (STARD3 N-terminal like)
- PSME1 (proteasome activator subunit 1)
- ZNF584 (zinc finger protein 584)
- CYP20A1 (cytochrome P450 family 20 subfamily A member 1)
- DTNA (dystrobrevin alpha)
- PIP (prolactin induced protein)
- HSPA12B (heat shock protein family A (Hsp70) member 12B)
- HMGA1 (high mobility group AT-hook 1)
- SPCS1 (signal peptidase complex subunit 1)
- PLAUR (plasminogen activator, urokinase receptor)
- ABHD3 (abhydrolase domain containing 3, phospholipase)
- PLAU (plasminogen activator, urokinase)
- MAP3K1 (mitogen-activated protein kinase kinase kinase 1)
- HMGB1 (high mobility group box 1)
- BCL3 (BCL3 transcription coactivator)
- FUBP1 (far upstream element binding protein 1)
- SLC45A1 (solute carrier family 45 member 1)
- CYP24A1 (cytochrome P450 family 24 subfamily A member 1)
- ZFPM1 (zinc finger protein, FOG family member 1)
- MRPL57 (mitochondrial ribosomal protein L57)
- FBLIM1 (filamin binding LIM protein 1)
- TAPT1 (transmembrane anterior posterior transformation 1)
- BRMS1L (BRMS1 like transcriptional repressor)
- ZNF385B (zinc finger protein 385B)
- AGPAT4 (1-acylglycerol-3-phosphate O-acyltransferase 4)
- C7 (complement C7)
- HSH2D (hematopoietic SH2 domain containing)
- TNFRSF6B (TNF receptor superfamily member 6b)
- WHR1 (winged helix repair factor 1)
- WWC3 (WWC family member 3)
- SC5D (sterol-C5-desaturase)
- MT1X (metallothionein 1X)
- ENTPD2 (ectonucleoside triphosphate diphosphohydrolase 2)
- ZNF354A (zinc finger protein 354A)
- MLXIPL (MLX interacting protein like)
- CFAP57 (cilia and flagella associated protein 57)
- SLC44A1 (solute carrier family 44 member 1)
- FABP6 (fatty acid binding protein 6)
- YBX3 (Y-box binding protein 3)
- PXN (paxillin)
- ZNF672 (zinc finger protein 672)

Set: STK416816
